Ferulic acid_HCT15
Homo sapiens, Harmonizome dataset Tahoe Therapeutics Tahoe 100M Perturbation Atlas

Ferulic acid perturbation in HCT15 cell line (Tahoe Therapeutics)

Set type: drug perturbation
Association: gene-drug perturbation associations by differential expression of gene following drug perturbation
Measurement: gene expression by RNA-seq

Increased expression (100):
GAPDH, HSP90B1, P4HB, EEF2, MYH9, NDRG1, LOC112694756, GBE1, GOLGA4, ZNF292, PRELID2, HSPA5, PABPC1, CANX, TXNRD1, P4HA1, HNRNPA1, DDIT4, HDLBP, ERO1A, VEGFA, HELZ, NUP58, KRT18, PLEC,
RPL3, TBC1D22A, YEATS2, PRKRIP1, SEC31A, FTL, ANKRD12, CDK19, RBPJ, ARL5B, ACBD3, KRT8, OGA, ERRFI1, SLC7A11, CSNK1A1, GOLGA2, COPA, PJA2, ANKRD11, EEF1A1, TTC3, HUWE1, LUC7L3, MKI67,
SUCO, SRRM2, KDM4C, GOLGB1, MATR3, TMF1, HSPA9, NBAS, BNIP3L, BRD2, WSB1, EIF1, PGK1, KMT2C, GARS1, GFPT1, AKAP9, PDIA3, DSCAM, WDR45B, RAD23B, MED15, RAB1A, PIK3C2A, INSIG2,
UBA6, SEPTIN2, WDR26, SON, TMEM41B, DDX17, PLOD2, SREBF2, TMED2, HIVEP2, TNFRSF10B, TOR1AIP2, TMTC2, HERPUD1, PFKFB4, ASNS, COPB1, ZNF638, PLAUR, CNOT2, PGM3, SRP54, ARF4, TAF15, BHLHE40

Decreased expression (100):
- HSP90AA1 (heat shock protein 90 alpha family class A member 1)
- PTMA (prothymosin alpha)
- TPT1 (tumor protein, translationally-controlled 1)
- FAT1 (FAT atypical cadherin 1)
- AHNAK (AHNAK nucleoprotein)
- RPL35A (ribosomal protein L35a)
- CCND1 (cyclin D1)
- INTS6 (integrator complex subunit 6)
- RPS24 (ribosomal protein S24)
- TMSB10 (thymosin beta 10)
- VCL (vinculin)
- SERINC5 (serine incorporator 5)
- SCD (stearoyl-CoA desaturase)
- CADPS (calcium dependent secretion activator)
- LRRC23 (leucine rich repeat containing 23)
- POTEF (POTE ankyrin domain family member F)
- HMGA2 (high mobility group AT-hook 2)
- RPS6 (ribosomal protein S6)
- FRMD5 (FERM domain containing 5)
- ACTG1 (actin gamma 1)
- RPLP1 (ribosomal protein lateral stalk subunit P1)
- RPLP2 (ribosomal protein lateral stalk subunit P2)
- SLC12A2 (solute carrier family 12 member 2)
- WWOX (WW domain containing oxidoreductase)
- FHIT (fragile histidine triad diadenosine triphosphatase)
- CD55 (CD55 molecule (Cromer blood group))
- PKM (pyruvate kinase M1/2)
- ZNRF3 (zinc and ring finger 3)
- TUBA1B (tubulin alpha 1b)
- HMGB1 (high mobility group box 1)
- NOP56 (NOP56 ribonucleoprotein)
- PTPRK (protein tyrosine phosphatase receptor type K)
- RPS25 (ribosomal protein S25)
- DCBLD2 (discoidin, CUB and LCCL domain containing 2)
- EGR1 (early growth response 1)
- DNAJA1 (DnaJ heat shock protein family (Hsp40) member A1)
- ATP1B3 (ATPase Na+/K+ transporting subunit beta 3)
- LDHB (lactate dehydrogenase B)
- CCDC138 (coiled-coil domain containing 138)
- EIF4G3 (eukaryotic translation initiation factor 4 gamma 3)
- PITPNC1 (phosphatidylinositol transfer protein cytoplasmic 1)
- RPL31 (ribosomal protein L31)
- HSPD1 (heat shock protein family D (Hsp60) member 1)
- S100A6 (S100 calcium binding protein A6)
- HSPH1 (heat shock protein family H (Hsp110) member 1)
- RPL34 (ribosomal protein L34)
- IFITM3 (interferon induced transmembrane protein 3)
- CUX1 (cut like homeobox 1)
- GMDS (GDP-mannose 4,6-dehydratase)
- SLCO1B3-SLCO1B7 (SLCO1B3-SLCO1B7 readthrough)
- HELLS (helicase, lymphoid specific)
- FAF1 (Fas associated factor 1)
- RPL38 (ribosomal protein L38)
- RPS15 (ribosomal protein S15)
- FOXP1 (forkhead box P1)
- RPS16 (ribosomal protein S16)
- HLA-A (major histocompatibility complex, class I, A)
- RPS29 (ribosomal protein S29)
- PERP (p53 apoptosis effector related to PMP22)
- MTAP (methylthioadenosine phosphorylase)
- FMNL2 (formin like 2)
- SLC5A3 (solute carrier family 5 member 3)
- GPHN (gephyrin)
- UBB (ubiquitin B)
- GPC5 (glypican 5)
- RANBP17 (RAN binding protein 17)
- RPL36A (ribosomal protein L36a)
- DHRSX (dehydrogenase/reductase X-linked)
- RPS20 (ribosomal protein S20)
- STMN1 (stathmin 1)
- MORC4 (MORC family CW-type zinc finger 4)
- GNB1 (G protein subunit beta 1)
- TPM4 (tropomyosin 4)
- NPR2 (natriuretic peptide receptor 2)
- ASH1L (ASH1 like histone lysine methyltransferase)
- PLEKHA5 (pleckstrin homology domain containing A5)
- EIF5B (eukaryotic translation initiation factor 5B)
- EPCAM (epithelial cell adhesion molecule)
- ATP1B1 (ATPase Na+/K+ transporting subunit beta 1)
- EHBP1 (EH domain binding protein 1)
- ATRX (ATRX chromatin remodeler)
- MRPS6 (mitochondrial ribosomal protein S6)
- TGFB1 (transforming growth factor beta 1)
- IGFBP4 (insulin like growth factor binding protein 4)
- ZSWIM6 (zinc finger SWIM-type containing 6)
- DNAJB1 (DnaJ heat shock protein family (Hsp40) member B1)
- SLC38A2 (solute carrier family 38 member 2)
- VDAC1 (voltage dependent anion channel 1)
- COMMD10 (COMM domain containing 10)
- ZC3HAV1 (zinc finger CCCH-type containing, antiviral 1)
- PA2G4 (proliferation-associated 2G4)
- RBM25 (RNA binding motif protein 25)
- CMSS1 (cms1 ribosomal small subunit homolog)
- UBE2E2 (ubiquitin conjugating enzyme E2 E2)
- PRDX2 (peroxiredoxin 2)
- ACACA (acetyl-CoA carboxylase alpha)
- BZW2 (basic leucine zipper and W2 domains 2)
- HSPE1 (heat shock protein family E (Hsp10) member 1)
- PMEPA1 (prostate transmembrane protein, androgen induced 1)
- UGGT2 (UDP-glucose glycoprotein glucosyltransferase 2)
